Genes Down-Regulated In Striatal Cholinergic Interneurons Of zQ175DN Vs HdhQ20 PMID32681824
Homo sapiens, Enrichr library HDSigDB Human 2021

Study: PMID:32681824
Set type: gene signatures collected for Huntington's disease research
Resource: https://www.hdinhd.org/

Genes (584):
RPS11, RAMP1, TNRC6A, KCNH3, MKNK2, NGEF, PXDN, RPL37AP8, BCOR, ZBTB18, ARHGAP32, HIPK4, COX5B, SALL1, CACNG4, COPS9, PLK5, DUSP11, SNRPGP15, MACF1, PENK, IDO1, LIN28B, SKIL, MED13L,
FAM78B, MTCL1, CTDSPL, ZFP36, DDX6, CCNG2, FAT3, PRKCH, ETV5, AKT2, PUS10, DDN, WBP1L, POU2F2, ACTN2, ZCCHC14, SZRD1, PSKH1, PLK2, JCAD, RAVER2, NAV2, FAM76A, FBXO32, DUSP14,
KCNJ2, PER2, RALGDS, GPRIN3, WNT7A, ZBED4, QSER1, DISP1, ATAD2B, RANBP2, CHST15, PHF21B, TCF7, SORBS2, RPL38, CNR1, KDM6A, ATP1A2, KLHL2, PELI2, PTCH1, SH3RF2, CTTNBP2, COL6A1, ADGRL2,
HCFC1R1, RPS5, TMOD1, FCHO2, PDE10A, RASGRP1, RPLP2, FERMT2, YPEL2, GXYLT1, ANKRD63, NFIC, RPS20, ADAM17, ITSN2, SLC4A4, MN1, IL33, BCR, GPR63, DLGAP2, FOXP2, KIAA0930, ADORA2A, CBR3,
FAM78A, LMO7, PLAG1, RAB40C, DCP1A, TTC7A, NR6A1, USF3, RELN, BAZ1A, RPS16, ELOVL2, RPLP1, ZSWIM5, NIN, CAMKV, SYNPO, NFATC2, THAP12, TRPS1, ZBTB10, CDK19, LRRC10B, FSTL4, SH3PXD2A,
UNC13C, BCL11B, CBX2, TET2, SRF, SPOP, ID3, RNPEPL1, ZNF362, CCNJ, DLGAP3, INSYN2A, TRMT9B, SALL3, ZFHX2, RPL13, MT2A, MAML1, EGR2, RPS15, MYO1B, ATF6, PRKD1, NSD1, JPH1,
HS1BP3, MIER3, ACVR1C, RYR2, FBRSL1, DUSP6, KMT2C, TCF4, FA2H, TMEM121B, PIK3C2B, LZTS1, RFX3, KCNJ4, ZNF281, WASF2, EFNA3, ZFPM1, FAM124A, RPL14, SLITRK2, RPS14, HPCA, KCNH4, EGR4,
SLC4A11, CCNJL, S100PBP, PPARGC1B, CRTC3, UCK2, BAIAP2, ZSCAN22, ADAM12, FOXO1, WWC1, MEIS2, PTBP3, FILIP1, LZTS3, RPL37, CCND2, KLF9, ARID3A, AKAP9, SMG7, ZNF462, GAREM1, SEC14L1, AGAP2,
PPP1R16B, DUSP18, ADAMTS3, POU2F1, ABLIM2, PLCL2, NDUFB5, TTYH3, KAT6B, CRIP2, ADRA2C, GID4, ZNF267, MLLT10, PABPC1, TSPOAP1, NRAS, CMYA5, FBRS, RYR3, COCH, ZNF516, GPR146, PDE8A, CDK8,
ACKR2, TNS1, ONECUT2, MXD4, SKP2, ATP8B2, KDM7A, CHST1, GPD1, RPL29, RTN4RL1, RARB, RAB31, SNRPG, YOD1, DACH1, ROR1, SPTBN2, ABCC1, PHEX, NDUFA2, SPRY2, LCOR, HRK, CELF3,
PPP3CA, FOXO3, FOXK2, KCNA1, EPHB1, SLC35A4, ZSWIM6, EML5, REV1, BAHCC1, ZBTB5, KMT5B, SFT2D2, TAF4, KBTBD11, COX7A2L, SP1, SYNE1, ITPKA, FAM184B, SORBS1, ARID3B, NREP, TRIM71, PER3,
NHSL2, PRR12, HIVEP2, PDE8B, THRB, GFAP, NCOR2, RPL26, SLC31A2, PPP1R1B, ZC3H12C, MEG8, SYNDIG1L, SCUBE3, RREB1, LRRTM1, SOX12, UTY, RNF169, CELF1, OSBPL8, SCRT2, SIK3, MAPK6, KLF16,
ENTPD1, LAMC1, YBX3, DICER1, PTK2B, VPS37C, TSHZ1, SORCS2, ANKRD28, AKAP5, RYR1, ZNF836, DUSP7, CCDC88C, CHD7, ZNF652, RARG, ZNF180, TCF12, RAI1, PRAG1, RASGRP2, SMARCD3, RPL35A, RPL32,
CAMK4, EEF1B2, DENND4C, MXI1, USP28, HIC2, DOT1L, TNRC18, RGS8, ITPR1, S1PR1, RPS25, CMTM6, CEP295, BACH2, PABPC3, PTPN5, HTR1D, STC1, RPS26P11, GSE1, MTF2, CHRM1, KDM6B, PTPN12,
VAMP3, RPS28, TMEM44, FTH1, PLAGL2, DBP, RPL34, PDZD2, PDE7B, PTBP1, MAP3K3, FRMD4B, MAT2A, PEAK1, HES5, PWWP2A, NUP98, RPS4X, MAP3K1, CNOT6, APOE, ARPP19, JARID2, RPS26, KNOP1,
KCTD1, TENT2, SMARCD2, IGSF9B, REM2, PTTG1IP, UTRN, MIDEAS, TIAM2, FKBP9, KDM3A, TESC, CYLD, TET1, EIF3K, TMC7, HLF, MCF2L, MAST3, ABL2, SPTB, ZNF280B, RPS19, TTYH1, ZBTB34,
KIF13A, CAMKK2, RPS8, TRERF1, KBTBD8, NR3C1, KCNIP2, JUND, SPATA13, ARRDC3, TDRP, KCNQ5, UQCR11, SCMH1, PRR14L, TRANK1, PUM1, ARHGAP10, HECW2, HOMER1, NFATC3, GABRD, SLC38A4, STK38, SPEN,
KCNB1, RPL18A, TTLL4, COL4A2, RPL8, MAP6D1, KALRN, SIPA1L1, RPL7, KIAA1549L, TNRC6C, TAB2, ZNF644, RPS10, PTPN7, INF2, SGK3, PEG10, NORAD, FTL, DDIT4, INO80D, RPS3A, KIAA0232, USP2,
BRWD3, RPS24, AHNAK, PKN2, KMT2E, PTPRD, GPM6B, VPS37B, GAS5, EEF1A1P5, GLI2, DDIT4L, UBN2, SH2B3, CX3CL1, CDR1, PPP1R9A, ZNF704, SIAE, MXD1, FAM135B, PARD3, EZH2, SPTBN1, STRN,
FAM53B, C8orf44-SGK3, PPP1R3D, PSD, RPL37A, ANKRD33B, INHBA, TNIK, KLF3, ATP2B1, HTR1B, GRAMD2B, RIN1, ZFP36L2, ZNF841, IKZF4, HIF1AN, ZBTB20, JMJD1C, GPR6, SOX1-OT, RGS14, RPL3, STK40, NPAS2,
GABPB2, PFDN5, RGS9, SCN4B, TRIB3, GLI3, LIMCH1, SPATA2L, TENM3, CACNB2, MALAT1, CRACDL, GRM5, CRYM, MYH7, MBP, ZNF532, ELAPOR1, ARPP21, CCNT2, SNTB2, B3GALT1, TOB1, KLHL42, CEP350,
RPL26L1, ENC1, ZCCHC3, KCNAB1, MLLT3, INPPL1, LRATD2, N4BP1, RFX1, KRT9, KIF26B, DESI2, ZNF831, YLPM1, POU3F1, TRAF3, KDM3B, VEGFA, DNMT3A, AGO1, RPL22, ID4, NETO2, PWWP2B, MPRIP,
CCNO, CLSPN, MBD6, KCNIP3, KY, OBSCN, EEF1A1, ADCY5, TET3, EGR1, SETBP1, RASGEF1A, NATD1, ANO3, GRM4, DRD1, RNF144A, EPC1, MT1X, SYNPO2, WIPF3, MRTFB, RHOBTB2, ABHD5, LINGO3,
FOXP1, ERF, PIGC, CHD1, SLC6A1, SMAD3, KIF17, GARRE1, RPS21
